Organism: Homo sapiens
Source: Enrichr library LINCS L1000 Chem Pert
Set type: genes differentially expressed after treatment with a drug or compound
Resource: https://clue.io/

Up-regulated or higher (35):
- ATF3 (activating transcription factor 3)
- CDKN1B (cyclin dependent kinase inhibitor 1B)
- CEMIP (cell migration inducing hyaluronidase 1)
- CITED2 (Cbp/p300 interacting transactivator with ED-rich tail 2)
- CXCL12 (C-X-C motif chemokine ligand 12)
- CXCL14 (C-X-C motif chemokine ligand 14)
- DKK1 (dickkopf Wnt signaling pathway inhibitor 1)
- DUSP1 (dual specificity phosphatase 1)
- EAPP (E2F associated phosphoprotein)
- FKBP14 (FKBP prolyl isomerase 14)
- GALNT6 (polypeptide N-acetylgalactosaminyltransferase 6)
- GARRE1 (granule associated Rac and RHOG effector 1)
- GRB7 (growth factor receptor bound protein 7)
- HAL (histidine ammonia-lyase)
- HBP1 (HMG-box transcription factor 1)
- HERPUD1 (homocysteine inducible ER protein with ubiquitin like domain 1)
- IFITM1 (interferon induced transmembrane protein 1)
- IL6ST (interleukin 6 cytokine family signal transducer)
- KLF6 (KLF transcription factor 6)
- LOX (lysyl oxidase)
- LYPLA1 (lysophospholipase 1)
- MTUS1 (microtubule associated scaffold protein 1)
- NET1 (neuroepithelial cell transforming 1)
- NUPR1 (nuclear protein 1, transcriptional regulator)
- PROS1 (protein S)
- PSPH (phosphoserine phosphatase)
- TFAP2B (transcription factor AP-2 beta)
- TGIF1 (TGFB induced factor homeobox 1)
- THBS1 (thrombospondin 1)
- TMEM106B (transmembrane protein 106B)
- TOB1 (transducer of ERBB2, 1)
- TRA2A (transformer 2 alpha homolog)
- TSC22D3 (TSC22 domain family member 3)
- UFM1 (ubiquitin fold modifier 1)
- UGCG (UDP-glucose ceramide glucosyltransferase)

Down-regulated or lower (27):
CCND1, CYFIP2, FOXC1, FRZB, GNAS, GPX3, GSTA1, GUCY1A1, HSPA1A, INSIG1, JAG1, JMJD6, LTF, MAT2A, NKX3-1, OLFM4, OSBPL10, PCDH9, PFN2, PUF60, RPS4Y1, SQLE, TACSTD2, TF, TGFBR3,
TIMP1, TRIB3

Set: LJP006 SKBR3 3H-GSK-2126458-0.37
